# BRD-A45498368_WYE-125132_MCF10A_24_h_0.04_um

Organism: Homo sapiens
Source: Harmonizome dataset LINCS L1000 CMAP Signatures of Differentially Expressed Genes for Small Molecules
Set type: small molecule perturbation
Association: gene-small molecule associations by differential expression of gene following small molecule perturbation
Measurement: gene expression by L1000 assay

Increased expression (124):
- 1060P11.3
- ABCC3 (ATP binding cassette subfamily C member 3)
- ADIRF (adipogenesis regulatory factor)
- AHNAK (AHNAK nucleoprotein)
- AMIGO2 (adhesion molecule with Ig like domain 2)
- APOD (apolipoprotein D)
- AREG (amphiregulin)
- ARL6IP5 (ARF like GTPase 6 interacting protein 5)
- ARMCX2 (armadillo repeat containing X-linked 2)
- BNIP3L (BCL2 interacting protein 3 like)
- CBLB (Cbl proto-oncogene B)
- CCNG2 (cyclin G2)
- CD99 (CD99 molecule (Xg blood group))
- CRIP1 (cysteine rich protein 1)
- CYBRD1 (cytochrome b reductase 1)
- CYTH1 (cytohesin 1)
- DNAJB2 (DnaJ heat shock protein family (Hsp40) member B2)
- DPYSL2 (dihydropyrimidinase like 2)
- DUSP1 (dual specificity phosphatase 1)
- DUSP4 (dual specificity phosphatase 4)
- DUSP6 (dual specificity phosphatase 6)
- EFEMP1 (EGF-like fibulin extracellular matrix protein 1)
- EFNB2 (ephrin B2)
- EHD2 (EH domain containing 2)
- EIF3F (eukaryotic translation initiation factor 3 subunit F)
- EIF3L (eukaryotic translation initiation factor 3 subunit L)
- EMP1 (epithelial membrane protein 1)
- EPAS1 (endothelial PAS domain protein 1)
- ERBB2 (erb-b2 receptor tyrosine kinase 2)
- FADS3 (fatty acid desaturase 3)
- FAM114A1 (family with sequence similarity 114 member A1)
- FHL1 (four and a half LIM domains 1)
- FN1 (fibronectin 1)
- FSTL1 (follistatin like 1)
- FZD7 (frizzled class receptor 7)
- GAS6 (growth arrest specific 6)
- GM2A (ganglioside GM2 activator)
- GPX3 (glutathione peroxidase 3)
- GPX4 (glutathione peroxidase 4)
- GSN (gelsolin)
- HAPLN1 (hyaluronan and proteoglycan link protein 1)
- HMGA2 (high mobility group AT-hook 2)
- IDS (iduronate 2-sulfatase)
- IGBP1 (immunoglobulin binding protein 1)
- IGF2BP2 (insulin like growth factor 2 mRNA binding protein 2)
- IGFBP7 (insulin like growth factor binding protein 7)
- IL1R1 (interleukin 1 receptor type 1)
- IRS1 (insulin receptor substrate 1)
- ITGA3 (integrin subunit alpha 3)
- ITGA5 (integrin subunit alpha 5)
- ITGAV (integrin subunit alpha V)
- ITGB4 (integrin subunit beta 4)
- ITGB5 (integrin subunit beta 5)
- ITPR3 (inositol 1,4,5-trisphosphate receptor type 3)
- JAG1 (jagged canonical Notch ligand 1)
- KRT19 (keratin 19)
- KRT7 (keratin 7)
- LAMA3 (laminin subunit alpha 3)
- LAMB2 (laminin subunit beta 2)
- LAMB3 (laminin subunit beta 3)
- LAMC2 (laminin subunit gamma 2)
- LAPTM5 (lysosomal protein transmembrane 5)
- LDOC1 (LDOC1 regulator of NFKB signaling)
- LEPROT (leptin receptor overlapping transcript)
- LPAR1 (lysophosphatidic acid receptor 1)
- LTBP2 (latent transforming growth factor beta binding protein 2)
- LXN (latexin)
- MAFF (MAF bZIP transcription factor F)
- MAGED2 (MAGE family member D2)
- MDK (midkine)
- MET (MET proto-oncogene, receptor tyrosine kinase)
- MFAP5 (microfibril associated protein 5)
- MME (membrane metalloendopeptidase)
- MSLN (mesothelin)
- MTSS1 (MTSS I-BAR domain containing 1)
- MYL9 (myosin light chain 9)
- NOP53 (NOP53 ribosome biogenesis factor)
- NPC2 (NPC intracellular cholesterol transporter 2)
- NT5E (5'-nucleotidase ecto)
- OPTN (optineurin)
- OXTR (oxytocin receptor)
- PAPSS2 (3'-phosphoadenosine 5'-phosphosulfate synthase 2)
- PBXIP1 (PBX homeobox interacting protein 1)
- PDLIM4 (PDZ and LIM domain 4)
- PEX11A (peroxisomal biogenesis factor 11 alpha)
- PGLS (6-phosphogluconolactonase)
- PLAAT3 (phospholipase A and acyltransferase 3)
- PLAU (plasminogen activator, urokinase)
- PNRC1 (proline rich nuclear receptor coactivator 1)
- POLD4 (DNA polymerase delta 4, accessory subunit)
- PPOX (protoporphyrinogen oxidase)
- PTK2B (protein tyrosine kinase 2 beta)
- PTPRE (protein tyrosine phosphatase receptor type E)
- PXDN (peroxidasin)
- RABAC1 (Rab acceptor 1)
- RRAS (RAS related)
- SAT1 (spermidine/spermine N1-acetyltransferase 1)
- SDC4 (syndecan 4)
- SH3BGRL (SH3 domain binding glutamate rich protein like)
- SLC16A3 (solute carrier family 16 member 3)
- SOX4 (SRY-box transcription factor 4)
- SPAG4 (sperm associated antigen 4)
- SPINT1 (serine peptidase inhibitor, Kunitz type 1)
- SPOCK1 (SPARC (osteonectin), cwcv and kazal like domains proteoglycan 1)
- SRPX (sushi repeat containing protein X-linked)
- STC2 (stanniocalcin 2)
- TFPI (tissue factor pathway inhibitor)
- TFPI2 (tissue factor pathway inhibitor 2)
- TGFBI (transforming growth factor beta induced)
- TGM2 (transglutaminase 2)
- THBS4 (thrombospondin 4)
- TNIP1 (TNFAIP3 interacting protein 1)
- TPM1 (tropomyosin 1)
- TPM2 (tropomyosin 2)
- TRIM8 (tripartite motif containing 8)
- TUBA1A (tubulin alpha 1a)
- VAMP8 (vesicle associated membrane protein 8)
- VAT1 (vesicle amine transport 1)
- VCAN (versican)
- VEGFC (vascular endothelial growth factor C)
- WDR13 (WD repeat domain 13)
- XIST (X inactive specific transcript)
- YPEL5 (yippee like 5)
- ZSCAN18 (zinc finger and SCAN domain containing 18)

Decreased expression (94):
ABCE1, ALDH1A1, ANP32E, AQP3, ATF5, AURKA, BCLAF1, BIRC5, BLMH, CCNA2, CCNE2, CCNF, CD320, CDC20, CDC25A, CDC6, CDK1, CEACAM1, CEACAM5, CEACAM6, CEACAM7, CEP15, CEP55, CKS2, CRISP3,
CTPS1, CXCL9, CYCS, DBF4, DDIT4, DHCR7, DLGAP5, DNAJA1, DUOX2, EXO1, FEN1, FGFR3, GAL, GBP1, GCH1, GINS2, GNAS, HMGCS1, HSPD1, IMPA2, KIF20A, LAMP5, LBR, LTF, MAD2L1,
MAP7, MCM10, MOCS2, MTCL1, MYBL2, NUP98, OIP5, PBK, PCP4, PCSK1, PEG10, PEG3, PHGDH, PI3, PLK1, POLE2, PPP2R1B, PRKAR2B, PSAT1, PTP4A1, RAD51C, RCAN2, RFC3, RFC5, RFK,
RNF128, RRM1, SCML1, SKP2, SNAP25, SPINK5, SRSF3, SUB1, TCN1, TESC, TFAM, TMEM97, TMPO, TOX3, TPD52, TRIP13, UBE2S, UNC13B, WARS1
